Organism: Homo sapiens
Source: Harmonizome dataset PerturbAtlas Signatures of Differentially Expressed Genes for Gene Perturbations
Set type: gene perturbation
Association: gene-gene perturbation associations by differential expression of gene A following perturbation of gene B
Measurement: gene expression by RNA-seq

Increased expression (100):
- ALS2CL (ALS2 C-terminal like)
- RTL9 (retrotransposon Gag like 9)
- ATP6V0A1 (ATPase H+ transporting V0 subunit a1)
- WDR62 (WD repeat domain 62)
- NUP188 (nucleoporin 188)
- WDR1 (WD repeat domain 1)
- MIEF2 (mitochondrial elongation factor 2)
- KANSL3 (KAT8 regulatory NSL complex subunit 3)
- ANKRD52 (ankyrin repeat domain 52)
- ARMH3 (armadillo like helical domain containing 3)
- RUSC2 (RUN and SH3 domain containing 2)
- IBTK (inhibitor of Bruton tyrosine kinase)
- RNMT (RNA guanine-7 methyltransferase)
- CNKSR2 (connector enhancer of kinase suppressor of Ras 2)
- ALPL (alkaline phosphatase, biomineralization associated)
- MSN (moesin)
- SLC36A1 (solute carrier family 36 member 1)
- RRP12 (ribosomal RNA processing 12 homolog)
- COPG1 (coat protein complex I subunit gamma 1)
- CDHR2 (cadherin related family member 2)
- MEF2A (myocyte enhancer factor 2A)
- SKIC2 (SKI2 subunit of superkiller complex)
- C1orf116 (chromosome 1 open reading frame 116)
- ANGPTL2 (angiopoietin like 2)
- GBF1 (golgi brefeldin A resistant guanine nucleotide exchange factor 1)
- MBTPS1 (membrane bound transcription factor peptidase, site 1)
- HABP2 (hyaluronan binding protein 2)
- TLR4 (toll like receptor 4)
- ALPK2 (alpha kinase 2)
- ZNF41 (zinc finger protein 41)
- NHERF4 (NHERF family PDZ scaffold protein 4)
- ITGA3 (integrin subunit alpha 3)
- ZFYVE27 (zinc finger FYVE-type containing 27)
- CALCOCO1 (calcium binding and coiled-coil domain 1)
- YTHDF3 (YTH N6-methyladenosine RNA binding protein F3)
- SYVN1 (synoviolin 1)
- DDX3Y (DEAD-box helicase 3 Y-linked)
- EZH1 (enhancer of zeste 1 polycomb repressive complex 2 subunit)
- THBS2 (thrombospondin 2)
- CRY2 (cryptochrome circadian regulator 2)
- SPRYD3 (SPRY domain containing 3)
- MFN2 (mitofusin 2)
- PTPN1 (protein tyrosine phosphatase non-receptor type 1)
- HDAC6 (histone deacetylase 6)
- BRINP2 (BMP/retinoic acid inducible neural specific 2)
- MAP4 (microtubule associated protein 4)
- MMS19 (MMS19 cytosolic iron-sulfur assembly component)
- OTOGL (otogelin like)
- PTPRH (protein tyrosine phosphatase receptor type H)
- GABPA (GA binding protein transcription factor subunit alpha)
- TOM1 (target of myb1 membrane trafficking protein)
- PPARD (peroxisome proliferator activated receptor delta)
- SNRNP200 (small nuclear ribonucleoprotein U5 subunit 200)
- SH3RF1 (SH3 domain containing ring finger 1)
- ATXN2L (ataxin 2 like)
- RPAP1 (RNA polymerase II associated protein 1)
- NLRP1 (NLR family pyrin domain containing 1)
- STARD4 (StAR related lipid transfer domain containing 4)
- TOM1L2 (target of myb1 like 2 membrane trafficking protein)
- SEC24C (SEC24 homolog C, COPII component)
- HPS4 (HPS4 biogenesis of lysosomal organelles complex 3 subunit 2)
- LAMB3 (laminin subunit beta 3)
- GPBP1L1 (GC-rich promoter binding protein 1 like 1)
- IARS1 (isoleucyl-tRNA synthetase 1)
- RNF123 (ring finger protein 123)
- HNF1A (HNF1 homeobox A)
- SLC25A25 (solute carrier family 25 member 25)
- ABCB8 (ATP binding cassette subfamily B member 8)
- ZNF460 (zinc finger protein 460)
- LARP4 (La ribonucleoprotein 4)
- HNF4A (hepatocyte nuclear factor 4 alpha)
- CDK18 (cyclin dependent kinase 18)
- HKDC1 (hexokinase domain containing 1)
- POLR2A (RNA polymerase II subunit A)
- SFI1 (SFI1 centrin binding protein)
- SRPRA (SRP receptor subunit alpha)
- BCL2L1 (BCL2 like 1)
- SLC6A9 (solute carrier family 6 member 9)
- USP5 (ubiquitin specific peptidase 5)
- VPS39 (VPS39 subunit of HOPS complex)
- FAT2 (FAT atypical cadherin 2)
- TMEM131L (transmembrane 131 like)
- SCRN1 (secernin 1)
- TMEM63B (transmembrane protein 63B)
- FCHSD1 (FCH and double SH3 domains 1)
- SNRK (SNF related kinase)
- POLDIP3 (DNA polymerase delta interacting protein 3)
- AP1B1 (adaptor related protein complex 1 subunit beta 1)
- HUWE1 (HECT, UBA and WWE domain containing E3 ubiquitin protein ligase 1)
- CLTCL1 (clathrin heavy chain like 1)
- CTC1 (CST telomere replication complex component 1)
- NPC1 (NPC intracellular cholesterol transporter 1)
- BACH1 (BTB domain and CNC homolog 1)
- CNST (consortin, connexin sorting protein)
- CHAF1B (chromatin assembly factor 1 subunit B)
- TFCP2L1 (transcription factor CP2 like 1)
- MED12 (mediator complex subunit 12)
- PYCR1 (pyrroline-5-carboxylate reductase 1)
- PLD2 (phospholipase D2)
- RBM22 (RNA binding motif protein 22)

Decreased expression (100):
- MTA2 (metastasis associated 1 family member 2)
- TMSB10 (thymosin beta 10)
- NDUFA3 (NADH:ubiquinone oxidoreductase subunit A3)
- PTMA (prothymosin alpha)
- ROMO1 (reactive oxygen species modulator 1)
- ALDOA (aldolase, fructose-bisphosphate A)
- UQCRQ (ubiquinol-cytochrome c reductase complex III subunit VII)
- NUCLEOLIN (nucleolin multifunctional protein)
- TOMM5 (translocase of outer mitochondrial membrane 5)
- HMGN2 (high mobility group nucleosomal binding domain 2)
- H1-3 (H1.3 linker histone, cluster member)
- NDUFB1 (NADH:ubiquinone oxidoreductase subunit B1)
- COX17 (cytochrome c oxidase copper chaperone COX17)
- HSPE1 (heat shock protein family E (Hsp10) member 1)
- SELENOH (selenoprotein H)
- MICOS10 (mitochondrial contact site and cristae organizing system subunit 10)
- CETN2 (centrin 2)
- ATP5F1E (ATP synthase F1 subunit epsilon)
- NDUFA13 (NADH:ubiquinone oxidoreductase subunit A13)
- NR2F2 (nuclear receptor subfamily 2 group F member 2)
- SLIRP (SRA stem-loop interacting RNA binding protein)
- FTH1 (ferritin heavy chain 1)
- ARF6 (ARF GTPase 6)
- H2AC20 (H2A clustered histone 20)
- SEC61G (SEC61 translocon subunit gamma)
- ATP5ME (ATP synthase membrane subunit e)
- CSTB (cystatin B)
- RGS10 (regulator of G protein signaling 10)
- SEC61B (SEC61 translocon subunit beta)
- TXN (thioredoxin)
- UQCC3 (ubiquinol-cytochrome c reductase complex assembly factor 3)
- RPL35 (ribosomal protein L35)
- IFITM2 (interferon induced transmembrane protein 2)
- NDUFB6 (NADH:ubiquinone oxidoreductase subunit B6)
- CSNK2B (casein kinase 2 beta)
- RWDD1 (RWD domain containing 1)
- ALDH16A1 (aldehyde dehydrogenase 16 family member A1)
- TFDP1 (transcription factor Dp-1)
- CCDC34 (coiled-coil domain containing 34)
- HAUS1 (HAUS augmin like complex subunit 1)
- SEM1 (SEM1 26S proteasome subunit)
- TMEM14A (transmembrane protein 14A)
- DRAP1 (DR1 associated protein 1)
- PPIG (peptidylprolyl isomerase G)
- HMGN3 (high mobility group nucleosomal binding domain 3)
- BST2 (bone marrow stromal cell antigen 2)
- ANAPC11 (anaphase promoting complex subunit 11)
- PFDN4 (prefoldin subunit 4)
- TSPO (translocator protein)
- MRPL46 (mitochondrial ribosomal protein L46)
- CENPU (centromere protein U)
- GNAI2 (G protein subunit alpha i2)
- PCLAF (PCNA clamp associated factor)
- NDUFS6 (NADH:ubiquinone oxidoreductase subunit S6)
- MNS1 (meiosis specific nuclear structural 1)
- GCNT4 (glucosaminyl (N-acetyl) transferase 4)
- NUPR1 (nuclear protein 1, transcriptional regulator)
- RPL26 (ribosomal protein L26)
- LGALS1 (galectin 1)
- MPHOSPH8 (M-phase phosphoprotein 8)
- LUC7L3 (LUC7 like 3 pre-mRNA splicing factor)
- RPL32 (ribosomal protein L32)
- SMIM26 (small integral membrane protein 26)
- SUB1 (SUB1 regulator of transcription)
- ARLN (allregulin)
- LARP7 (La ribonucleoprotein 7, transcriptional regulator)
- BOLA3 (bolA family member 3)
- FSAF1 (40S small subunit processome assembly factor 1)
- SNRNP27 (small nuclear ribonucleoprotein U4/U6.U5 subunit 27)
- FTL (ferritin light chain)
- IFITM1 (interferon induced transmembrane protein 1)
- TIMM8A (translocase of inner mitochondrial membrane 8A)
- EID1 (EP300 interacting inhibitor of differentiation 1)
- UBE2V1 (ubiquitin conjugating enzyme E2 V1)
- SVIP (small VCP interacting protein)
- EIF5B (eukaryotic translation initiation factor 5B)
- LAGE3 (L antigen family member 3)
- COMMD6 (COMM domain containing 6)
- ATP5MK (ATP synthase membrane subunit k)
- DDX46 (DEAD-box helicase 46)
- IFI27L2 (interferon alpha inducible protein 27 like 2)
- TWIST1 (twist family bHLH transcription factor 1)
- ADAM19 (ADAM metallopeptidase domain 19)
- PSMB9 (proteasome 20S subunit beta 9)
- SERF2 (small EDRK-rich factor 2)
- PET100 (PET100 cytochrome c oxidase chaperone)
- SPC25 (SPC25 component of NDC80 kinetochore complex)
- HS3ST3B1 (heparan sulfate-glucosamine 3-sulfotransferase 3B1)
- HINT1 (histidine triad nucleotide binding protein 1)
- CAMK2N1 (calcium/calmodulin dependent protein kinase II inhibitor 1)
- CD99 (CD99 molecule (Xg blood group))
- RANBP1 (RAN binding protein 1)
- RPL27 (ribosomal protein L27)
- FAM162A (family with sequence similarity 162 member A)
- TMEM258 (transmembrane protein 258)
- COPS9 (COP9 signalosome subunit 9)
- XPA (XPA, DNA damage recognition and repair factor)
- TAF15 (TATA-box binding protein associated factor 15)
- BEX3 (brain expressed X-linked 3)
- SKA2 (spindle and kinetochore associated complex subunit 2)

Set: Perturb_5971_KD_TAF15_SRP271175
KD perturbation targeting TAF15 in fibroblasts BJ cell line (Study accession: SRP271175) (PerturbAtlas)
